Organism: Homo sapiens
Source: Enrichr library RNAseq Automatic GEO Signatures Human
Set type: genes differentially expressed between conditions of a GEO RNA-seq study

Up-regulated or higher (250):
LAPTM4B, IGKV2-28, DUSP6, IGKV1-8, LAX1, SGIP1, SEC61G, IGKV1-37, CSTA, IGLC3, S100A9, COL17A1, SLC60A1, IGKV3D-11, IGLC1, IGHV2-70, IGHV1-24, WFDC2, IGHV3-11, IER3, IGKJ2, PLA2G7, RP11-812E19.9, ZNF215, PLA2G4A,
ARRDC3, GNL3, GZMB, IGHV3-30, IGHV3-6, CSF2RB, SRD5A3, NCOA7, LYZ, CCL19, IGHV1-3, MICAL2, PLAU, IGHV4-34, EGLN3, VNN2, MFSD2A, IGKV1D-43, ODC1, DSG3, SAT1, IGLV1-51, SQOR, DSC2, NEBL,
SCNN1G, HS3ST1, LY96, PDK1, HYOU1, IGHV4-39, SAA4, RBM3, BCAT1, UBE2J1, SLC26A2, CD55, TCIM, SLX1B, LCN2, MANF, PECAM1, JCHAIN, HMOX1, RP11-361C13.1, IGHA1, CLC, BSPRY, IGHA2, B3GNT3,
TLR8, CAPN13, SORD, PIM2, SLC43A2, IGFBP3, IGLV1-36, CEACAM5, FOS, CH17-60O17.7, PADI1, GLYATL2, LEMD1, DEFB1, SLC6A14, IGLV2-18, CLEC2B, KCNJ15, TFRC, CFB, IGLV2-14, EFHD2, IFI30, PMAIP1, LAP3,
MTHFD2, ADM, DIPK1A, SSR4, RPL9P8, KRT23, TF, IGKC, CP, ANKRD36BP2, IGKV3D-15, IGKV3-20, STAP1, IGLV3-9, IGHG1, SEL1L, IMPG2, DERL3, MYDGF, SAMSN1, PPA1, FNDC3B, IGLV3-25, TGFA, PTHLH,
ARG2, SYT7, PLA1A, ADAMTS1, CA12, TNFSF10, HIF1A, IGKJ3, SAA1, IGHV1OR16-4, IGHJ5, ITGA6, STK38L, IGHV3-66, IFI27, RRBP1, MNDA, SAA2, NFKBIZ, IGKV1D-39, IGLV7-43, LDHA, PARP9, IGLV2-8, MUC5B,
TMC5, UGCG, IGHV3-21, S100P, TMEM123, FUT3, SERPINA1, MAP2K6, BCL2L15, CASP3, PLEK2, PRPS2, DNAJC12, KRT6B, SERPINB4, RNF183, ADCYAP1, IGKV1-5, SAA2-SAA4, IGLV3-1, KIF5C, NAMPT, TRIB1, IGKV1-12, SSR3,
ERO1A, CPEB4, IRF4, UBD, MMP7, ERLEC1, CSTB, IGLV1-40, TMEM165, SRPRB, ITGB6, TFF3, IGKV1-27, HK2, IGHV5-51, IGLV2-23, HLA-DRB4, IGHG2, IGHV2-5, IGLL5, B2M, RGS2, HSP90B1, PYGB, SLC6A8,
KLHDC7B, IGLV2-11, VAV3, SYTL5, SLC5A3, HSPA13, IGKV3D-20, GJB2, IGHV6-1, SERPINA3, DNAJB9, IGKV1OR2-108, AREG, KCNB2, IGLV3-10, VWA5A, GALNT7, XDH, XBP1, POMP, PTP4A1, IGHV3-13, BMAL2, PTGS2, IGKV6-21,
IGLV1-44, SEC11C, RP11-170L3.7, QPCT, SLFN5, CD79A, TNFAIP6, SELENOS, ST14, PAPSS1, IGKJ5, PDE3B, GSKIP, IGF1, VEGFA, ADAMDEC1, IGHV1OR15-4, TNFSF13B, FCGR3A, CXCL8, FDCSP, VMP1, IGHV3-53, HLA-DRA, PRDX4

Down-regulated or lower (250):
DYNC1I1, RALGAPA1P1, JCAD, EMILIN3, DPP6, TAGLN3, LRP1B, NTF3, RP11-231C18.3, WNT4, VEPH1, HNRNPA1P34, SEC14L3, TRMT9B, FLRT3, EPB41L2, SLC23A1, CFAP157, RP11-367O10.1, AR, LRAT, RP11-403I13.4, PIEZO2, CTD-2046J7.1, FBLN1,
NELL2, PAPLN, PLEKHG4B, ANKS1B, GSTM5, RPS12P5, TSPAN18, SLIT2, FRMPD2, SNED1, ARMH4, GREB1L, MAGI2, AMOT, MEIS2, RP11-482L11.1, HECW2, ADAMTSL1, ZNF229, ITGA10, CRTAC1, OBSCN, THSD4, CRYGN, ZFHX4,
PROS1, SCGB1A1, ZNF154, OR52D1, EPHA3, CES1, TTYH2, KCNA1, AFAP1L2, SFRP1, MARCHF10, DLG2, TENM4, FAM180A, TRHDE, RGN, RARB, UBE2Q2P2, SCARA3, PEG3, BMP7, CFAP46, TJP1, ENOX1, MROH9,
SPATA31D4, GRID1, SOX5, RANBP3L, WFS1, SLC7A8, EGFL6, DDI1, GGT7, ATP1A2, SHANK2, ODAD1, KLF15, NTRK3, RP11-428I12.1, LOC102723475, FABP4, OR52B6, RP11-430H12.2, GPC3, ZNF704, APBB2, NAV1, TCP11X2, AC005488.11,
CYP2A13, RASL11B, CCN3, CNTD1, CLEC4F, USP53, HLA-K, ADGRV1, ALDH7A1P1, ACSS3, PRLR, KLHL32, SCUBE2, MUC15, IGFBP6, HSD17B13, TIAM2, CYP2G2P, SRGAP3, RP11-949J7.8, RP11-815J4.6, ZNF69, NID2, DNAH5, HMGB1P11,
CLYBL, LRRN3, NDNF, SOX6, ZNF726, BHMT2, SLC18A2, CNKSR2, PCDHA12, CROCC, UNC5B, CACNA1D, NPAS3, CSRP2, WDR86, CYP26A1, TRIM3, KRT4, FOXP2, PAK3, CBLN4, RFX8, BTNL9, HPX, LRP4,
PLD5, STARD8, PCDHGA4, AJUBA, FRAS1, DLL1, SFRP4, DPY19L2P1, CDR1, CROCCP3, LEPR, JAKMIP1, CCDC81, SSUH2, ISM1, BMS1P13, CILP, SHISAL1, FBLN7, TMEM100, SP5, SYNGR1, NTM, SEPTIN4, AXIN2,
RP4-635E18.9, HHLA2, FREM1, DPYS, PRELP, MXRA5, VLDLR, DZIP1L, FMO2, ENTREP1, OSBPL6, DNAH9, FAM110B, SLC7A2, LMO3, NEIL1, SH3GL2, ADGRA2, NAALAD2, GSTM3, EVC, CNTN3, ALDH3B1, FAT3, FLRT2,
LPIN3, TMEM132C, NPR2, NR2F1, ECHDC2, PEAR1, GFRA1, TBC1D3D, UNC13C, GPRC5B, WASF3, NEO1, THSD7B, RP11-295K3.1, RP11-183E9.2, RP11-794P6.2, CPED1, CYS1, AC138969.4, ADHFE1, BMP4, DPY19L2, PTPRS, RNF207, EPHB6,
GDF6, LRIG1, ERBB4, POSTN, PCDHGA2, ZNF300P1, MSLN, BP-2189O9.2, ATP6V1B1, OCA2, RP11-755J8.1, SLC16A12, SOCS2, RORB, FMO6P, PTP4A1P6, NSUN7, GHR, SEMA6D, CYP2J2, ZNF418, NPNT, KCNQ5, ACACB, TNXB

Gene set: Eosinophilic Noneosinophilic Rhinosinusitis Polyps GSE72713 2
Study: GSE72713
